Organism: Homo sapiens
Source: Enrichr library HDSigDB Human 2021
Set type: gene signatures collected for Huntington's disease research
Resource: https://www.hdinhd.org/

Genes (231):
FLOT2, HSD17B11, CACNA2D3, DTX1, KLC2, PTPRN2, CRMP1, TULP3, SLC4A3, KSR1, SLC22A17, SST, PCSK1N, ANAPC5, SYN2, NCDN, CACNA1A, GTF2A2, SEC14L1, SPTSSA, ELAVL3, L1CAM, PACSIN1, FCHO1, TESK1,
ARF1, NFIX, NCOR2, VAMP2, MAF1, CYB5R3, CDK16, KMT2A, EPN2, DAB2IP, SCN1B, PITPNM1, SPOCK2, DNAJC19, DNM1, ARF3, SMARCA4, WBP2, PDXK, GNAO1, TRAK1, PRKCG, PKM, RASAL1, SLC6A8,
NPDC1, KLK6, ZBTB47, AKT2, IL13RA1, SLC25A39, KCNJ4, DIP2B, PTPRS, ALDH9A1, MYPOP, STARD10, ATXN7L3, LTBP4, URM1, PI4KA, PSD, GRID1, PIP4K2C, ATF6, EPN1, GRK2, B4GALT2, PTPRF, PTPA,
LMTK1, SUMO1, NRBP2, SSBP4, AP2A1, CSNK1G2, KCNAB2, ZNF444, FNTB, FASTK, PIGS, TRIM28, AARS1, RPS6KA2, ZNF385A, MAST3, DMWD, ARHGDIA, UBTF, TRIM46, EEF2, SLC7A8, PSMA1, DEGS1, PABPN1,
CKB, LRP1, CARM1, NELL2, KLF13, MBD3, HSP90AB3P, GPR162, THY1, ATP1B2, INPP5J, GGA1, PKD1, CAPN1, ICAM5, SELENOS, SPTAN1, CORO2B, CRIP2, CLPTM1, RAP1GDS1, PRKACA, LAMP1, EHMT2, SUGP2,
APBA2, CACNA1B, DLG3, GRIN1, MAPK8IP3, DMTN, ADGRL1, PTPRD, MGST1, CACNB3, PCBP4, THRA, BAG6, STXBP1, ZMIZ2, EGLN2, RFNG, NRGN, FAAP20, MOGS, STX1A, SYT7, CCDC90B, HDAC6, KCNS1,
CPLX1, FKBP8, PTOV1, EDNRB, PRKAR1B, CIC, FMNL1, ADCY9, NDFIP2, UBR4, DCTN1, NFE2L1, MT3, KIFC2, ZFR2, EEF1A2, PTPRN, GRINA, PALM, IGSF8, CXXC5, NPY, SNCB, MMP17, JAG2,
DLGAP4, EGLN1, JOSD1, IMPDH1, MRPL38, RND2, ST6GALNAC6, NOL7, CELSR2, CD83, ABCB9, CHURC1-FNTB, DLST, CX3CL1, CAMK2B, ROGDI, HSP90AB1, ADRM1, SERP1, SPTBN2, ESRRA, ACHE, RPL21, SMARCD1, HDAC5,
BCAN, MAPRE3, TNIP1, CYFIP2, DYNC1H1, OLFM1, RNF208, CACNG2, GTF2I, ACTL6B, ADORA1, YPEL3, GRIK5, APC2, IGFBP4, RBCK1, SCN8A, GTF3C1, PTPRR, H1-10, CHPF, PLD3, ABHD8, OTUD7B, PFKL,
NEUROD2, ATN1, PTMS, RERE, SRSF4, GIT1

Gene set: Glutamatergic Synapse Gene Module From Mouse Brain PMID20616000
Study: PMID:20616000
